Set: Enhancer-Promoter Association Determines Specificity GSE115750 1
Species: Mus musculus
Database: Enrichr library RNAseq Automatic GEO Signatures Mouse
Study: GSE115750
Set type: genes differentially expressed between conditions of a GEO RNA-seq study

Up-regulated or higher (250):
2410137M14Rik, Aadacl4fm2, Actn4, Adgrb2, Adgrl3, Ak7, Angptl4, Ankrd13b, Anp32a, Ap2m1, Arf3, Arhgdib, Armc2, Atn1, Atp5pf, Aurka, B4galnt1, Basp1, Bex3, Brsk1, Bysl, Cacybp, Calr, Cby1, Ccdc124,
Ccdc92, Cd37, Cdc6, Cep76, Cfdp1, Cfl1, Clca3b, Clmp, Clta, Cmpk1, Cox20, Cpap, Crmp1, Crtc2, Cx3cl1, D1Pas1, D8Ertd738e, Dad1, Dhx38, Dhx8, Dis3l, Dnaja1, Dnajb1, Dnajc21, Dnmt3b,
Dnmt3l, Dnttip2, Dohh, Dpf1, Dppa2, Dusp9, Dynll1, Eef1d, Eif4a-ps4, Eif5a, Esyt3, Erf, Etv1, Exosc1, Fam32a, Fbl, Fhod3, Fus, G3bp2, Gadd45gip1, Gm11249, GM21967, Gm3973, Gm8319, Gm8494,
Gm9531, Gpr37, Gpr4, Gse1, Gspt1, Gtf2f1, Gtf3c6, H1f0, H2-D1, H2-M5, H2-M6-ps, H2ac18, H2ac7, H2bc18, H3f3b, Hal, Hirip3, HIST1H2AP, Hnrnpab, Hnrnpm, Hspa5, Hsph1, Hydin, Icosl, Ino80e,
Ipo13, Irak3, Irgm1, Isyna1, Itga3, Klhdc4, Kpna2rt, L1td1, Leng1, Lrp2, Lyar, Macrod2, Mad1l1, Manf, Map1a, Map6, Mcm5, Med29, Mettl16, Midn, Mrpl12, Mrpl46, mt-Atp6, mt-Nd3, mt-Nd5,
Mtrex, Mtrnr2l7, Muc1, Myh10, Myl12a, Myo1f, Naa10, Nab2, Ncam1, Nckap5, Necab1, Nefh, Nek2, Nifk, Nolc1, Nsfl1c, Odad4, Pa2g4, Palm3, Pdlim7, Pfn1, Phf21b, Pigl, Pinx1, Plcd1,
Plk1, Plk3, Pnpla8, Polr1e, Polr2j, Polr2l, Pop4, Pou2f2, Ppa1, Ppp1r11, Ppp1r14b, Ppp1r18, Prex2, Prpf31, Prr12, Prr5, Prrc2a, Ptbp1, Ptpn1, Pwwp4c, Rad23b, Raly, Rapgef3, Rarg, Rbis,
Rbm19, Recql4, Rfx1, Ripk1, Rmdn2, Rpl27, Rpp25, Rps12, Rps2-ps10, Rwdd1, Ryr1, Safb2, Sec23ip, Selenow, Sertad1, Setd1b, Sfr1, Shank1, Shisa7, Shisa8, Sigmar1, Slc6a16, Sltm, Smad6, Smim40-ps,
Smpd4, Sms-ps, Snapc4, Snrpd3, Srf, Srm, St8sia4, Steap3, Stip1, Stmn1, Styxl2, Sub1, Sumo1, Swi5, Syf2, Tatdn2, Tcea3, Tenm1, Tle2, Tle5, Tle6, Tmem253, Tmem72, Tnfrsf8, Tpgs2,
Tppp3, Trav19, Trmt1l, Tspan17, Ttn, Tuba1a, Tuba1c, Tubb4b, Txnl4a, Ube2m, Ube2v1, Ucp2, Upf3a, Vegfc, Wdr46, Wdr64, Ybey, Ybx1, Ywhah, Zbbx, Zc3h18, Zfp979, Zfr, Zmiz1, Znhit1

Down-regulated or lower (250):
Gstm1, Efhc1, Tbrg1, Avl9, Ddah2, Ahnak2, Gm10705, Ccni, Glb1, Gm3558, Gls, Vwf, Ggta1, Wdfy1, Lipa, Gm11478, Slc9a8, Tle3, Ireb2, Abcd4, GM11518, Slc5a3, Exoc3l2, Ptprs, Dkk3,
Axin2, Pltp, Cttnbp2, Slc12a7, Kctd6, Afap1, Rps16, Palm, Fut9, Pgam1-ps2, Afdn, Gm12286, Uap1l1, Fam168b, Slc12a6, Cyp4f13, Ip6k1, Ube2b, Macroh2a1, Adpgk, Usp43, Gm10443, Mgrn1, Gad1, Slc45a4,
Fbxl12, Ly6g6e, Klhl24, Gpx2, Ddx17, Irf2bp2, Tacc2, Crebrf, Marcks, Wsb1, Gm14567, Id4, Kit, Tef, Rab18, Prex1, Stx3, Ldhb, Ablim2, Lad1, Rpl34-ps2, Idh2, Gm8203, Slc16a9, Kank1,
Tgfbr2, Col20a1, S100a13, Pla1a, Pum2, Fbxo28, Eps8l2, Gm10259, Tnks2, Alkbh5, Zfyve21, Slc4a7, Arsg, Ablim1, Slc31a1, Tspan9, Ttyh2, Lima1, Nxf3, Slc25a28, Slc25a36, Gm14494, Hexa, Cyba, Creb3l2,
Cpe, P2rx4, Gm6394, Tomm20, Zfp704, Pdzd2, Sat1, Rplp0, Cox7a2l, Gm12593, Sipa1l2, Psenen-ps, Mturn, Cdo1, Syngr1, Dppa5a, Klf4, Rgs3, Clybl, Mmd, Slc25a30, A4galt, Asah1, Ism2, Zmym6,
Gm9625, T, Gm12481, Fnip1, Mpzl1, Limk2, Gpnmb, Ist1, Otx2, Chst11, Tdrd12, Nhlrc3, Map4, Hs3st3b1, Ifitm1, Npc2, Rsrp1, Slc23a2, Ube2h, Garnl3, Apoe, B4galt6, Pdk4, Cnpy1, Klhl28,
Tspan14, Sp5, Myom2, Grina, Rhbdd1, Clcn3, Laptm4b, Intu, Ccdc141, Ttc7b, Gramd4, Tpt1-ps3, Eml2, Tgm2, Dhtkd1, Smad7, Rnf43, Dock1, Slc17a9, Acss1, S100a1, Myo6, Capn5, Aldh5a1, Igsf3,
Slc44a1, Gm8730, Creb5, Gabarapl1, Pim1, Ftl1-ps2, Cacng5, Calb2, Mbip, Klhl26, Aldh1l1, Snx29, Kpna2-ps, Cxxc5, Slc39a4, Ivns1abp, Prdm1, Clstn1, Ppp1r15b, Ppp2r5c, Zfp655, Cd59b, Patl2, Lamb2, Igf2r,
Grik3, Gm4332, Frmd6, Man2b2, Ctsb, Btg1, Eef2, MARC2, Atp6v0a4, Ap1m2, Usp26, Litaf, Mageb16-ps2, Cln6, Sack1b, Ctsa, Rps12l1, Atp8a1, Lamp2, Copz2, Lrrc31, Abcg1, Trappc9, Amotl1, Rab11fip5,
Podxl, AI481877, Usp28, Ank3, Gm6969, Gm17538, Ly75, Gstm3, Ctdsp2, Ephb3, Ogdhl, Lancl1, Elmod2, Cox6b2, Tmem82, Tiam1, Sestd1, Fxyd6, Tex15, Tmem117, Atp1b1, Gm10163, Susd2, Hexb, Phka2
